Organism: Homo sapiens
Source: Harmonizome dataset LINCS L1000 CMAP CRISPR Knockout Consensus Signatures
Set type: gene perturbation
Association: gene-gene associations by differential expression of gene A following perturbation of gene B
Measurement: gene expression by L1000 assay

Increased expression (250):
MAP7 GNAS MVP IFI27 DKK1 TENT5A TCN1 TFF1 PROM1 CLTB AKAP8 FOLR1 TNNC1 MGLL GSTP1 DDX21 RBMS1 ANXA3 XPO7 NFATC3 ABLIM1 RAB11FIP1 MSX1 AQP1 S100A10
STOM AKR1C3 SEL1L3 TNFRSF10B ISG15 IL32 EIF2S3 HSPB8 FNDC3B CDKN1A CRYAB CXCL14 MYOF ADGRE5 IFIT1 KCNJ15 KLF6 TM9SF3 CTSE RBM34 KLF4 SERPINB5 SLC6A14 ELL2 CA2
CLIC3 KRT7 SIK1 WIPI1 PODXL ITGA6 TIMM22 IFIT3 HSP90AA1 LRRN3 HLA-B SAMD9 EDN3 GSTK1 L1CAM OXTR QPRT SLC2A10 LASP1 GABARAPL1 IFITM1 NEBL MCL1 LY75 CDA
CPD BMP2 PPBP KLK10 EGR1 PCSK1 FABP7 TNFSF13 TGFBR3 RNASET2 TXNIP ERAP2 MX2 B2M CD55 CH25H PTCH1 GSN NPR3 AQP3 KLF7 NTRK2 CYBA HSPD1 XIC
CXCL8 ETNPPL CGA DRAM1 STXBP2 CXCL5 BUD23 ALDH1A1 MT1H FBLN5 RASA4 ECPAS EEIG1 CEACAM5 FHL2 SPINK2 TLR4 TCIM KLF5 CST3 SLC7A6 PIP5K1B SLC12A2 ATP9A TESC
CASP10 CDIPT MT1F RHOBTB3 NOLC1 SPP1 DSG3 SLC31A2 BCAS1 ADGRE1 WWC1 GABRP TFF2 S100P PPA1 TNFAIP3 ACTB HOMER1 RNF114 ZFP36L2 NEDD9 TNIP1 TPM4 PRDX1 NFKBIA
SEC62 IFI44L PRPF4 SGK1 EPS8L2 KLF9 ZMAT3 CNN2 ZBTB38 HECA U2AF1 ODAM CALB1 MTUS1 CTTN DHRS2 PTGS2 OASL SPATS2L ACAA1 SEMA4D CX3CL1 MYBPC1 PDZK1IP1 TUFT1
CHGB UBE2H NPM1 UBXN7 ZC3HAV1 PIM1 OPTN ADAMTS5 STAT1 AFTPH ANGPT1 LYZ ESRP1 SLC39A4 KIF3B PPP2R2B CTSS SLC2A1 RBPMS PHACTR2 PLAUR WFDC1 ERGIC3 STX16 PLLP
HSPA5 HMOX1 B4GALT4 RASSF2 SMAD3 SP110 MKNK2 LRRFIP1 ARHGEF3 FOXG1 POLDIP2 SRC ERP44 HOPX GSTM3 TPD52L1 PRSS21 CRIP1 TAP1 PDGFD DNAJC6 MX1 HOXB6 HEY1 ZYX
BEX3 TARBP1 TNFSF10 IRAK1 MAN2A1 RHOF GOLGA8A LAMC2 LPIN1 GPR171 BMP7 SH3YL1 P4HA2 PAM TRIM22 SERPINA1 TJP2 ALCAM SERINC3 SLC67A1 TRIM16 ADAT1 CRK MT1HL1 RAB29

Decreased expression (248):
SERPINF1 JCHAIN CNN3 TRIB2 NVL CLGN CXCL13 RARRES2 TMEM158 DEGS1 RPS4Y1 RRAGA TPSAB1 CD9 PRKAR2B EIF1AY TSPAN7 MMP1 LPAR6 VEGFA HTRA1 SPON2 MDK KDM5D STEAP1
KRT15 AEBP1 ELOVL5 CSTA ARHGAP29 PAK1IP1 FBLN1 LRRC15 NID2 MPC2 SSBP2 CD52 GAPDH MMP9 GJA1 ALOX5 PTK2B NELL2 CD320 CTSK DCK CEP15 AKR7A2 BCHE NBL1
ADH1B OPN3 ASPN CD200 RPA3 WT1 WASF1 RAPSN DNMT3A RAMP1 CHI3L1 ZFP36L1 MAD2L1 COCH PEG10 FCGR2B ATXN10 MSMB ACP3 HMGN4 PPP3CB PLEKHF2 IL7 ARMCX1 COL6A2
CYP1B1 SAMSN1 CLEC10A DPYSL2 TBC1D9 THAP12 NETO2 TMEM14B PTN IGFBP1 WASHC4 FRZB APOBEC3G TUBA1A KCTD12 CTNNAL1 C1D SNAI2 SRD5A1 JAG1 HLA-DQA1 THBS1 HMGB3 CLEC7A APMAP
RBX1 RAB38 ITGA4 MAOA ZFPM2 RAD51AP1 CDC7 ADGRL4 GARS1 NR2F1 RNF5 RGS1 KLK3 SFRP4 NDUFA6 INSIG1 CCL19 ACTL6A CFB FASN TGFB3 MZB1 YEATS4 NUPR1 LPAR1
AKR1B1 EXT1 DOCK4 SMS CR2 ADAM9 PIR TMX4 POU2AF1 FGFR1 AP2S1 ZBTB18 IPO13 METRN CAV1 NDUFB6 CCL20 SEC23A GABBR1 FADS1 RNF144A OSBPL8 PSPH LGALS2 PLGRKT
PLAT TEX30 NAV3 RCBTB2 BPHL PTPRC TARDBP CILP ADIRF SDHAF3 MS4A1 GREM1 GUCY1B1 CLEC11A PLN SMYD3 PIK3CA CXCL9 GNG11 RNASE6 NSL1 NPTX2 FIS1 NREP LSM2
CCND2 THY1 TIMP3 ADGRF5 SQLE IDI1 HMGN5 GBE1 SPRY1 ALDH1A2 MMD ABCC4 DBF4 SLC38A4 PID1 ARG2 NUDT3 PLA2G4A GGCT ATF2 CDKN2A CYB5A DPYD RACGAP1 HMGB2
SH3BGRL LXN SYBU NEK2 TM7SF2 PLAAT4 TFPI2 GMNN P4HA1 SLC25A17 NMU AZGP1 GEM CD48 DCXR GLRX2 PTGER3 ISYNA1 DPM3 C1R CCNF RAP2A NEDD4 KLK2 RFC5
KIAA0930 RSBN1 GPNMB C7 ERI2 NCAPD3 PHTF2 TRIM13 EVI2A FCMR DNALI1 VCAM1 TMEM131L PLEKHO1 ZNF423 CDKN2C IL7R EML3 SAP30 CFAP45 IGLL1 COPS4 OGN

Gene list: MICB
MHC class I polypeptide-related sequence B. This gene encodes a heavily glycosylated protein which is a ligand for the NKG2D type II receptor. Binding of the ligand activates the cytolytic response of natural killer (NK) cells, CD8 alphabeta T cells, and gammadelta T cells which express the receptor. This protein is stress-induced and is similar to MHC class I molecules; however, it does not associate with beta-2-microglobulin or bind peptides. Alternative splicing results in multiple transcript variants. [provided by RefSeq, Jan 2014] (NCBI Entrez Gene Database, 4277)
Link: https://ncbi.nlm.nih.gov/gene/4277
